# CPC007 HA1E 24H-kuc103428n-10.0

Organism: Homo sapiens
Source: Enrichr library LINCS L1000 Chem Pert
Set type: genes differentially expressed after treatment with a drug or compound
Resource: https://clue.io/

Up-regulated or higher (32):
ADD3, ALDH3A2, ATP8B2, BCL6, CCKAR, CD207, COA1, COLGALT2, COMT, CRBN, CREB1, CTF1, CUL9, DEFB1, DLEC1, DRD1, DTX2, EZR, GATA2, GNA15, GNAI2, H2BC8, IDUA, IFNW1, IGFALS,
IL17RC, NPDC1, PNP, RAD50, S100A13, TAF1A, THRA

Down-regulated or lower (16):
- GAPDH (glyceraldehyde-3-phosphate dehydrogenase)
- HMBS (hydroxymethylbilane synthase)
- BZW1 (basic leucine zipper and W2 domains 1)
- BAHCC1 (BAH domain and coiled-coil containing 1)
- GTF2E2 (general transcription factor IIE subunit 2)
- UBE2J1 (ubiquitin conjugating enzyme E2 J1)
- CACFD1 (calcium channel flower domain containing 1)
- SPR (sepiapterin reductase)
- ARHGAP33 (Rho GTPase activating protein 33)
- ABCA5 (ATP binding cassette subfamily A member 5)
- DYRK1B (dual specificity tyrosine phosphorylation regulated kinase 1B)
- ICAM1 (intercellular adhesion molecule 1)
- EN1 (engrailed homeobox 1)
- AQP1 (aquaporin 1 (Colton blood group))
- ARHGAP35 (Rho GTPase activating protein 35)
- NOP14-AS1 (NOP14 antisense RNA 1)
